Gene set: CPC009 PC3 24H-BRD-K11757396-10.0
Species: Homo sapiens
Database: Enrichr library LINCS L1000 Chem Pert
Set type: genes differentially expressed after treatment with a drug or compound
Resource: https://clue.io/

Up-regulated or higher (25):
APOE, RBM15B, GRID2, PRCP, DYNC2LI1, CDHR1, MAIP1, COL8A2, C2CD5, CDH3, SNCA, INTS3, CAPN10, ADH5, GYS1, FERMT2, ASRGL1, CYP2W1, ACTL8, STX1A, L1CAM, IGFBP1, C11orf71, JPT2, PTPRO

Down-regulated or lower (12):
APOOL, BMP3, CLEC7A, COLGALT2, EIF5A, HSPH1, IFT81, ITGB3, MELK, PMPCA, ST3GAL6, TERF2IP
